# BRD-K19220233_JNK-9L_MCF7_3_h_0.37_um

Organism: Homo sapiens
Source: Harmonizome dataset LINCS L1000 CMAP Signatures of Differentially Expressed Genes for Small Molecules
Set type: small molecule perturbation
Association: gene-small molecule associations by differential expression of gene following small molecule perturbation
Measurement: gene expression by L1000 assay

Increased expression (44):
- 1060P11.3
- ACTN1 (actinin alpha 1)
- AKR1B1 (aldo-keto reductase family 1 member B)
- ALDOC (aldolase, fructose-bisphosphate C)
- CCN2 (cellular communication network factor 2)
- CLGN (calmegin)
- COMP (cartilage oligomeric matrix protein)
- CXCL8 (C-X-C motif chemokine ligand 8)
- CYP1B1 (cytochrome P450 family 1 subfamily B member 1)
- EGR1 (early growth response 1)
- EPCAM (epithelial cell adhesion molecule)
- FABP1 (fatty acid binding protein 1)
- FOLR1 (folate receptor alpha)
- GMDS (GDP-mannose 4,6-dehydratase)
- HADHA (hydroxyacyl-CoA dehydrogenase trifunctional multienzyme complex subunit alpha)
- HLA-DQA1 (major histocompatibility complex, class II, DQ alpha 1)
- HMGCS2 (3-hydroxy-3-methylglutaryl-CoA synthase 2)
- IGFBP7 (insulin like growth factor binding protein 7)
- IKZF1 (IKAROS family zinc finger 1)
- ITGBL1 (integrin subunit beta like 1)
- MXRA8 (matrix remodeling associated 8)
- NELL2 (neural EGFL like 2)
- NPDC1 (neural proliferation, differentiation and control 1)
- OLFM4 (olfactomedin 4)
- PDK4 (pyruvate dehydrogenase kinase 4)
- PENK (proenkephalin)
- PLA2G2A (phospholipase A2 group IIA)
- PLCB3 (phospholipase C beta 3)
- PNKP (polynucleotide kinase 3'-phosphatase)
- PRKAR2B (protein kinase cAMP-dependent type II regulatory subunit beta)
- PROS1 (protein S)
- PRR7 (proline rich 7, synaptic)
- RBM3 (RNA binding motif protein 3)
- RETREG1 (reticulophagy regulator 1)
- RPS4Y1 (ribosomal protein S4 Y-linked 1)
- SERPINA3 (serpin family A member 3)
- SERPINE2 (serpin family E member 2)
- SFRP4 (secreted frizzled related protein 4)
- SLC26A2 (solute carrier family 26 member 2)
- SRPX (sushi repeat containing protein X-linked)
- STEAP1 (STEAP family member 1)
- THBS4 (thrombospondin 4)
- TSPAN13 (tetraspanin 13)
- TSPAN8 (tetraspanin 8)

Decreased expression (29):
- RRM2 (ribonucleotide reductase regulatory subunit M2)
- PLAC8 (placenta associated 8)
- NPTX1 (neuronal pentraxin 1)
- HOXB7 (homeobox B7)
- TFAP2A (transcription factor AP-2 alpha)
- TFAP2C (transcription factor AP-2 gamma)
- CCNE2 (cyclin E2)
- HOXB6 (homeobox B6)
- AUTS2 (activator of transcription and developmental regulator AUTS2)
- LPAR6 (lysophosphatidic acid receptor 6)
- CITED2 (Cbp/p300 interacting transactivator with ED-rich tail 2)
- SLC30A1 (solute carrier family 30 member 1)
- XIST (X inactive specific transcript)
- HEY1 (hes related family bHLH transcription factor with YRPW motif 1)
- SCGB2A1 (secretoglobin family 2A member 1)
- RAPGEF2 (Rap guanine nucleotide exchange factor 2)
- MAN2A1 (mannosidase alpha class 2A member 1)
- INAVA (innate immunity activator)
- RGCC (regulator of cell cycle)
- TNS3 (tensin 3)
- ZNF586 (zinc finger protein 586)
- TLE4 (TLE family member 4, transcriptional corepressor)
- KAT6B (lysine acetyltransferase 6B)
- GNAS (GNAS complex locus)
- NET1 (neuroepithelial cell transforming 1)
- CDC42EP3 (CDC42 effector protein 3)
- PLK2 (polo like kinase 2)
- KLHL9 (kelch like family member 9)
- AQP3 (aquaporin 3 (Gill blood group))
